Experiment: GATA4 INACTIVATION MOUSE GSE5298 CREEDSID GENE 546 UP
Species: Mus musculus (genes given as human orthologs)
Database: ChEA3 benchmark signatures
Content: genes that go up after a single transcription factor is knocked out, knocked down or overexpressed (GEO study)

Genes (315):
ABRACL, ACAT2, ACOT13, ACTA1, ACTN2, AIF1L, AK7, ALCAM, ALDOA, ALPK3, ANKRD1, ANO1, ANXA3, APOBEC2, APOLD1, ARHGEF2, ASAH1, ATP13A3, ATP5F1D, ATP5F1E, ATP5MC1, ATP5MF, ATP5MK, ATP5PD, ATP5PF,
ATP5PO, ATP6V0C, ATP6V0E1, BCAP31, BCL6B, BEX1, BEX3, BRK1, BUD31, CARM1, CASQ1, CAV1, CCDC107, CCN2, CCNL1, CD34, CD44, CDH2, CFL2, CHCHD10, CIAO2B, CINP, CKS2, CNN2, COL2A1,
COL4A1, COL4A2, COX4I1, COX5A, COX5B, COX6A1, COX6B1, COX6C, COX7A2, COXFA4, CPE, CRIP1, CRIP2, CRYAB, CSRP2, CSRP3, CST3, CYCS, DDAH1, DHCR7, DKK3, DMAC1, DUSP1, DUSP5, EDNRA,
EFHD2, EGLN1, EHBP1, EHD4, ELOB, EMC3, EMILIN2, ENO3, ENTREP1, EPAS1, ERO1A, ETFB, FAM169A, FHL2, FLNB, FOS, FOXN3, FSTL1, FXYD1, GAPDH, GATA2, GET1, GLTP, GNL3, GPAT3,
GPC4, GPX8, GRSF1, GSTP1, HACD1, HARS1, HAX1, HCFC1R1, HEY1, HIGD1A, HK2, HOPX, IER3, IFT43, IGF2BP2, ITGA1, IVNS1ABP, KDELR1, KRT18, KRTCAP2, LDHA, LRATD2, LRP4, LYRM4, MAP2K1,
MAP3K5, MARK2, MAZ, MDH1, MED10, MFHAS1, MIF, MITF, MORC4, MRPL11, MRPL42, MRPS33, MRPS6, MSH6, MSRB3, MTRR, MYADM, MYBPC3, MYH6, MYH7, MYL1, MYL2, MYL3, MYL6, MYL7,
MYL9, MYLK3, NAP1L4, NDUFA12, NDUFA13, NDUFA2, NDUFA5, NDUFA8, NDUFA9, NDUFB10, NDUFB11, NDUFB5, NDUFB6, NDUFC1, NDUFC2, NDUFS3, NDUFS6, NDUFV2, NDUFV3, NECAP1, NEXN, NFYC, NIP7, NOP10, NOP56,
NPLOC4, NR2F6, NUDT3, OSBP, OTUD1, OXSR1, PACSIN2, PAF1, PALM2AKAP2, PARM1, PAWR, PDCD5, PDGFA, PDK4, PDPN, PDXP, PFDN1, PGAM2, PGD, PGK1, PGM5, PGRMC2, PHLPP1, PIGQ, PIP4P2,
PKM, PLN, PMP22, PODXL, PPAT, PPIL4, PRDX1, PRDX4, PRICKLE1, PRICKLE3, PRKG1, PRR13, PSMB3, PSMB6, PSMB7, PSMD6, PTGES3, PTH1R, RASL11B, RASSF5, RBM20, RBM45, RHOBTB1, RNF126, ROMO1,
RPL13, RPL14, RPL26, RPL32, RPL35A, RPL36, RPL36AL, RPL37A, RPL38, RPS10, RPS13, RPS15, RPS26, RPS29, RSL24D1, RSRP1, RYR2, S100A11, SAMD4A, SCAMP2, SDC4, SDHD, SEC61G, SELENOP, SELENOW,
SEM1, SENP3, SFXN3, SGK1, SIPA1L2, SLC16A1, SLC16A12, SLC16A3, SLC25A20, SLC25A46, SLC2A3, SLC35F5, SLCO3A1, SLIRP, SMPX, SNRPD2, SORL1, SOX7, SPHKAP, SPSB4, SSR3, STRAP, SUCLA2, SYNPO2L, TAGLN,
TBX18, TBX5, TCEAL8, TDG, TFRC, THBD, THBS4, TIMM21, TMED9, TMOD1, TNNC1, TNNI1, TNNI3, TNNT2, TOMM22, TPI1, TRIM71, TRIT1, TSTD2, TTN, TUBA1B, UBC, UPF1, UQCC2, UQCC5,
UQCRC2, UQCRFS1, UQCRH, VBP1, VCAM1, VDAC2, VNN1, VPS26A, WT1, XIST, YPEL2, YWHAZ, ZCCHC3, ZMPSTE24, ZSCAN26
